Gene set: Exposed Different Intensities Hyperosmotic GSE138692 1
Species: Mus musculus
Database: Enrichr library RNAseq Automatic GEO Signatures Mouse
Study: GSE138692
Set type: genes differentially expressed between conditions of a GEO RNA-seq study

Up-regulated or higher (249):
Sack1d, H2ac13, Pea15a, Kif20a, Bloc1s1, Nfe2, Ess2, Kif22, Nbeal2, Kpna2, Psme2, GM10800, Narf, Plk1, Adora2a, Tk1, Sh3rf2, Dio3, Strip1, Mtrfr, S100a4, Eef1a1, Aatk, Rnf220, Gm11225,
Txnip, Bub3, H4c1, Cks2, H1f1, Hand1, Irf1, Slc1a3, Tbccd1, Gask1b, Hexim1, Arhgef10, GM10721, Aqp1, Magi3, Pnpla6, Masp1, Rps5, Ccdc9b, Uba52, Usp17ld, Parp10, Uba52rt, Rnf225, Dlgap5,
Nme2, Sapcd2, Arhgap19, Mgat3, Klf4, Lurap1l, H4c4, Cimip2a, Smpdl3b, Ncaph, Rps12-ps3, Grik4, Sh3bp5l, Ints3, Mmp2, Sec14l1, Gab1, 1700084M14Rik, Ube2c, Lama5, Psrc1, Id2, Hspa1b, Fbln1, Rpl7,
Rpl21, Ip6k1, Gm12896, Obscn, Col1a2, Myo15b, Tent5b, Cbx7, Pmp22, Ubb, Pgpep1, Smyd4, Cdca8, Pdss2, Usp20, Ctsa, Efna1, H2ac4, Aurka, H4c14, Rack1, Sorbs3, Cdc20, Tubb4b, Pdgfrl,
Rps2-ps10, Bsg, Cemip, Rpl41, Iffo1, Depdc7, Rpl32, Ptprf, Hspa1a, Pde4c, Gpx4, Neurl1b, RP23-402O17.1, Igf2, Elf3, Phkg1, GM15662, Mtrnr2l7, Tat, Gadd45g, Rplp1, Them6, Ptch2, Kcnb1, Uqcrq,
Lingo3, Aqp5, Usp17lc, DUXF1, Gm3336, Aurkb, Poldip3, Fzr1, Ddit4, Tmsb10, Sap30, Gm21370, Rassf7, Hmgb2, Man2b2, Itgb4, Gm15455, Cpe, H2ac19, Cdc25b, Dusp23, Diras1, Gcgr, Rps3a2, Als2cl,
Gpr50, Cox4i1, Sh3bp4, Cavin2, Slc38a3, Id3, Serf2, Tob1, Pi4kb, H2bc18, Fzd2, Cdh3, H3c15, Duxf3, Evpl, Htra1, Colgalt1, Dnah2, Rps8, Stab1, Fgfr2, Rps4x, Rab26, Dux, Ccer1,
Alx3, Fcgr1, Large1, Nusap1, Rps24, Rps18, C2cd4b, Hexim2, H4c6, Rpl22, Milr1, Gm15500, H2ac18, Cdkn2d, Pced1b, Gm8093, St3gal5, Gng7, Ankrd55, Pdgfrb, Brinp3, Grcc10, Snap47, Megf6, H1f4,
Gm8730, Lars2, Mast1, Kifc1, H2ac15, Cox7b, Stpg3, Qrich2, Rpl23a, Pdlim2, Rad54l, Sparc, Rps3a1, H3c14, Sdf4, Apc2, Gchfr, Kif2c, Rpl3l, Psap, Fgd3, Mfge8, Xab2, Cdk1, Mmp25,
Foxj1, Slc4a9, Bub1b, Stx5a, Espl1, Pttg1ip, Ephb3, Trpv2, S100a6, Mettl23, Atcay, H3c13, Stac2, Wfikkn2, H1f3, Ttyh2, Gabarapl1, Gadd45b, Epb41l4a, Arl6ip1, Gm12895, Klhl22, Bmp4, Zswim3

Down-regulated or lower (250):
Acvr1 Adam19 Adarb1 Aebp2 Aff1 Ank Ankrd11 Ankrd50 Arglu1 Arhgap31 Arhgap32 Arid1a Arid5a Arl4c Asap1 Atp2a2 Atxn1 Atxn2 Bend3 Bhlhe40 Brd1 Brd4 Camsap1 Cbl Cblb
Ccdc6 Ccn1 Ccn2 Cdk17 Cdkn1a Cep250 Cfap43 Chd4 Chst11 Chsy1 Clcf1 Cmip Cnnm4 Creb3l2 Crebbp Cttnbp2nl Cux1 Cx3cl1 Cxcl1 Cxxc5 Cyp1a1 D630045J12Rik Dicer1 Dlc1 Dlgap4
Dusp5 Dusp6 E2f3 Eaf1 Ece1 Efnb2 Egr3 Ep300 Ereg Errfi1 Etv5 Fam120a Fam167a Fam222b Fbxo45 Fgd6 Fgf2 Fndc3b Fnip2 Fosl1 Foxo3 Frmd4a Frmd6 Gan Gcnt4
Gfod1 Gjb4 Glis1 Gm15542 Gnb1l Gprc5a Has2 Hbegf Hdac4 Herc2 Hipk1 Hipk2 HIST1H2AP Hivep1 Hivep3 Hmga2 Hmgcr Hmox1 Hnrnpd Ier2 Ier3 Iffo2 Il11 Irf5 Irs2
Itga5 Kat6a Elk3 Kctd11 Kdm6b Klf13 Klf5 Klhl26 Kmt2a Kmt2d Larp1 Lbh Ldlr Lif Litaf Lrp12 Lrrc8c Map1a Map2k3 Mapk1ip1l Mapk8ip3 Mast4 Med13l Mid1 mt-Co3
mt-Nd2 mt-Nd3 mt-Nd4 mt-Nd5 mt-Nd6 Mtcl2 Mtss1 Myh9 Myo10 Nav1 Nav2 Ncoa6 Ncor2 Ndrg1 Nectin1 Nfatc1 Nfe2l1 Nfkb1 Nfkbia Nfkbiz Myc Notch2 Nr4a1 Nsd3 Odaph
Parvb Pcdh19 Pdgfa Peak1 Per2 Pgrmc2 Phf2 Phlda1 Pkp1 Plau Plec Plscr1 Plxnd1 Pmepa1 Ppard Ppm1b Prag1 Proser1 Prrc2b Prrx1 Ptgs2 Ptpn22 Pxdn Rap1gap2 Rbm33
Rcan1 Rgmb Rhoq Rnf44 Rreb1 Runx2 Sav1 Scaf4 Sec24b Sema4f Sema7a Serpine1 Sgk1 Sh3pxd2a Sh3pxd2b Shroom4 Sik3 Sipa1l2 Sipa1l3 Slc20a1 Slc25a37 Smad7 Smad9 Smim3 Snhg16
Spen Spred1 Spry2 Sqle Srrm1 Srsf4 Srxn1 Stk10 Stk40 Supt6 Syne3 Tacc2 Tada2b Tanc1 Tead4 Tent4b Tet3 Thbd Tiam1 Tjp2 Tmcc3 Tnc Tnfaip3 Tnrc6c Tns3
Traf5 Trib1 Trim39 Trio Tsc22d1 Ubap2 Ube2h Ube2q1 Unc5b Usp12 Usp31 Usp36 Vegfa Wasl Wbp11 Wdfy3 Wipf1 Wnt11 Xbp1 Ylpm1 Zcchc14 Zfp36l2 Zfp609 Zfp862-ps Zmiz1
